# AD-65-WK61_0.1uM

Organism: Homo sapiens
Source: Harmonizome dataset NIBR DRUG-seq U2OS MoA Box Gene Expression Profiles
Set type: drug perturbation
Association: gene-drug perturbation associations by differential expression of gene following drug perturbation
Measurement: gene expression by RNA-seq

Dose=0.1uM, 3-{2-Cyano-2-[2-(2,4-difluoro-benzoylamino)-3-m-tolyl-propionylamino]-ethoxymethyl}-benzoic acid, Cathepsin B Inhibitors targeting CTSV, CTSL3P (Novartis, 10436731)

Increased expression (30):
- GLS2 (glutaminase 2)
- VAPA (VAMP associated protein A)
- TMEM109 (transmembrane protein 109)
- SYTL1 (synaptotagmin like 1)
- RPLP2 (ribosomal protein lateral stalk subunit P2)
- MYL2 (myosin light chain 2)
- RPL37A (ribosomal protein L37a)
- SNRPA (small nuclear ribonucleoprotein polypeptide A)
- SNRPD2 (small nuclear ribonucleoprotein D2 polypeptide)
- MTHFD1 (methylenetetrahydrofolate dehydrogenase, cyclohydrolase and formyltetrahydrofolate synthetase 1)
- COX8A (cytochrome c oxidase subunit 8A)
- PPM1F (protein phosphatase, Mg2+/Mn2+ dependent 1F)
- SEC61A1 (SEC61 translocon subunit alpha 1)
- RPS15 (ribosomal protein S15)
- KRT18 (keratin 18)
- SNX8 (sorting nexin 8)
- SCG3 (secretogranin III)
- TIMM17B (translocase of inner mitochondrial membrane 17B)
- IMPDH2 (inosine monophosphate dehydrogenase 2)
- NDUFB10 (NADH:ubiquinone oxidoreductase subunit B10)
- CMTM6 (CKLF like MARVEL transmembrane domain containing 6)
- FTL (ferritin light chain)
- OLFML3 (olfactomedin like 3)
- PGP (phosphoglycolate phosphatase)
- RPS5 (ribosomal protein S5)
- RPL18A (ribosomal protein L18a)
- TIMM8B (translocase of inner mitochondrial membrane 8 homolog B)
- WDR46 (WD repeat domain 46)
- MFAP2 (microfibril associated protein 2)
- RPL28 (ribosomal protein L28)

Decreased expression (6):
RPL6, BANP, SIK2, CCDC120, CHCHD1, CALM2

Link: https://pubchem.ncbi.nlm.nih.gov/compound/10436731
